dexamethasone mus musculus gpl339 gse2342 chdir
Mus musculus, Enrichr library Drug Perturbations from GEO 2014

Study: GSE2342
Set type: genes differentially expressed after treatment with a drug or compound
Resource: http://www.ncbi.nlm.nih.gov/geo/

Up-regulated or higher (237):
Cox6c, Serinc3, Gm3579, Rplp2, Pnp2, Rpl12, Coro2a, Chchd2l2, Psmb2, Rps15, Akr1a1, Pde2a, Kxd1, Rps9, Rps10, Rpl28, Rps28, Ppia, Pten, Morf4l2, Mlxip, Mrpl57, Epb41l4b, Pnp, Cnih1,
Ptbp1, Bnip3, Banf1, Gbp7, Ostf1, Fau, Cish, Rcsd1, Fkbp5, Ctla4, Atp5mc3, Tspan14, Pip4p2, Sec11a, Npc2, Gapdh, Rpl13, H3f3a, Aurka, Gldc, Pdhb, Gja1, Rpl31-ps17, Herpud1, Inpp5d,
Txnrd3, Gimap3, Uqcrh, LOC641050, C1qbp, LOC100503721, Chchd2, Micos10, Rpl17-ps10, Mt1, Cct2, Park7, Rpl38, Slc25a3, Rps27l, Rpl14, Kctd12, Sult1d1, Cnp, Rpl36, Cox6a1, Rnf145, Gimap4, Cox7c, Rpl39-ps1,
Iqgap1, Atp5me, Rpl22, Prps1, Ndufa6, Ddit4, Eif5a, Tsc22d3, Rpl8, Klf9, Psme1, Esd, Hmgcl, Tuba1b, Trmt112, Tmed2, S100a13, B4galt4, Xrcc6, Rpl34, Tpcn1, Glul, Hnrnpk, Rps18, Rpl18,
Cers5, Ppib, H2ac23, Erh, Cox5b, Grb10, Rpl35, Fut8, Hcls1, Eef1a1, Hipk1, Cyb5a, Gm16409, Cdc20, Atp5f1c, Prdx1, Rplp0, Arl6ip1, Trgv3, Ndrg1, Id2, Ywhaz, Rtraf, Cxcr4, Hmgb1,
Atp5f1b, Cdk2ap1, Rpl23a, BC005685, Mtor, Cited2, Sap18, Cmc2, Ubb, Anapc16, Mrps14, Pdcd4, Rpl13a, Slc25a53, Tpt1-ps3, Wasf2, Pfn1, Rps8, Mdh2, Hmgn2-ps1, Rpl34-ps1, Nmrk1, LOC630855, Cox8a, Npm1,
Spcs1, Pgd, Atp5mf, Cox6b1, Rps29, Hadh, Foxc1, Prnp, Rps12, Trgv4, Uqcrb, Ndufa3, Hnrnpa2b1, Rps20, Nme2, Anp32b, Tma7, Paip2, Rps24, Desi1, Rps6-ps4, Rpl9, Ndufb11, Xbp1, Hp1bp3,
Polr3gl, Il7r, Magoh, Gm3150, Sla, Fam107b, Rbx1, Ghitm, Mtmr11, Ank, Ptpn22, Napsa, Txnip, H19, Rps2, BC016423, Morf4l1, Snu13, Rpl35a, Ca2, Dusp6, Zfp706, Rpl19, Ccni, Gm10269,
Cks2, Hmgn1, Mapk1, Pabpn1, Rpl21, Aldh1a7, Aurkaip1, Atp5f1a, Selenow, Eif3i, Rpl6, Nme1, Cox7a2, Oxr1, Clcn5, Klhdc2, Ppp1cc, Lsm4, Mif, Ybx1, Slc44a2, Sesn1, Gm17669, LOC100044627, Ccnd2,
Zfp36l2, Actr3, Crisp1, Rpl23, Itga6, Atp6v1b2, Rps7, Rpsa, Ptma, Ndufa13, Atp5po, Igll1

Down-regulated or lower (226):
Ablim1, Actb, Akirin1, Akr1b1, Akr1c12, Aldh9a1, Aldoa, Anp32e, App, Arpc1b, Arpc5, Asf1b, Asns, Atf4, Atp1b1, Atp1b3, B3gnt2, Bhlhe40, Blk, Blnk, Brd4, Bst1, Calm2, Capza2, Casp8,
Cat, Cbx4, Ccm2, Cct3, Cd2, Cd24a, Cd53, Cd74, Cdkn1a, Chtop, Clic4, Cltc, Cmtm7, Cotl1, Cox5a, Crlf1, Csde1, Cth, Ctsc, Cyp51, Cytip, Ddx39a, Dgkz, Dntt, Dpp4,
Dut, Efhd1, Eif1, Eif2b2, Eif2s2, Eif4a3, Eif5, Epcam, Eps15, Ero1a, Ero1b, Etf1, Ezh2, Ezr, Fads2, Fam162a, Fam98a, Fcgr2b, Fdps, Fen1, Fth1, Ftl1, Ftl2-ps, Gars1, Gas5,
Gbp2, Gem, Cycs, Gm12481, Gm13363, Gm19494, Gm19579, GM3601, Gm9905, Gpi1, Grk2, Grn, H2-D1, H2-K1, H2-M3, H2-Q7, Hax1, Hbb-bs, Hdac7, Hmgb3, Hmgcs1, Hnrnpf, Hspa5, Hspa8, Dap,
Idi1, Ifi209, Ifitm1, Ifrd1, Il1r2, Jchain, Jun, Jund, Khdrbs1, Mpp1, Lamp2, Lck, Ldlr, Lfng, Lgals1, Lgals9, Lig1, Limd2, LOC100503055, Lta, Ltb, Ly6a, Ly86, Manf, Marcks,
Mat2a, Max, Mcm3, Mcm7, Mid1ip1, Morf4l1, Mpzl2, Msmo1, Mtdh, Mthfd2, Myadm, Mycn, Myl10, Nabp1, Nap1l1, Nars1, Ndfip1, Nedd9, Odc1, Or2v1, Pa2g4, Paics, Pank3, Pclaf, Pcna,
Pde4b, Pfkp, Pgk1, Phf10, Phgdh, Phlda1, Pim3, Psmb1, Ptges3, Ptgr1, Ramp3, Rasa3, Rbbp4, Rbmxl1, Rdh10, Rnaset2a, Rpa1, Rpia, Rpl31-ps12, Rpl7, Rpn1, Rps13, Rps5, Rras2, Rrm1,
Rrm2, Sap30, Scd2, Sec23b, Selenop, Selplg, Sf3a2, Shisa5, Slc16a1, Slc25a5, Slc29a1, Slc7a5, Sox4, Sqle, Srgn, Srsf1, Srsf2, St3gal6, Stard4, Sting1, Stt3a, Stxbp1, Tbcd, Tcp1, Tdg,
Tfrc, Tgfb1, Tgfb3, Tipin, Tm6sf1, Tmem119, Tmsb10, Tph1, Tpm4, Tpst1, Trgv1, Trim27, Tspan13, Tuba1a, Tubb5, Txnrd1, Ubc, Ugp2, Ugt1a1, Uhrf1, Vim, Vpreb1b, Wdr1, Ywhah, Ywhaq,
Zfp36l1
